etodolac-2091
Homo sapiens, Harmonizome dataset CMAP Signatures of Differentially Expressed Genes for Small Molecules

Set type: small molecule perturbation
Association: gene-small molecule associations by differential expression of gene following small molecule perturbation
Measurement: gene expression by microarray

Increased expression (98):
- ABCA7 (ATP binding cassette subfamily A member 7)
- ACTN4 (actinin alpha 4)
- AKAP7 (A-kinase anchoring protein 7)
- ALG12 (ALG12 alpha-1,6-mannosyltransferase)
- ARHGEF17 (Rho guanine nucleotide exchange factor 17)
- ASF1A (anti-silencing function 1A histone chaperone)
- CADPS2 (calcium dependent secretion activator 2)
- CAMKMT (calmodulin-lysine N-methyltransferase)
- CLN6 (CLN6 transmembrane ER protein)
- COL1A2 (collagen type I alpha 2 chain)
- COPS8 (COP9 signalosome subunit 8)
- DLL3 (delta like canonical Notch ligand 3)
- DPP4 (dipeptidyl peptidase 4)
- DSCAM (DS cell adhesion molecule)
- EHHADH (enoyl-CoA hydratase and 3-hydroxyacyl CoA dehydrogenase)
- EN2 (engrailed homeobox 2)
- ERMAP (erythroblast membrane associated protein (Scianna blood group))
- FAM3A (FAM3 metabolism regulating signaling molecule A)
- FAT4 (FAT atypical cadherin 4)
- FCHSD2 (FCH and double SH3 domains 2)
- FGF1 (fibroblast growth factor 1)
- GMEB1 (glucocorticoid modulatory element binding protein 1)
- GPR107 (G protein-coupled receptor 107)
- GTF3C5 (general transcription factor IIIC subunit 5)
- H3C8 (H3 clustered histone 8)
- HOOK1 (hook microtubule tethering protein 1)
- HOXB2 (homeobox B2)
- HOXB5 (homeobox B5)
- HROB (homologous recombination factor with OB-fold)
- HSF2 (heat shock transcription factor 2)
- ICAM1 (intercellular adhesion molecule 1)
- IFI6 (interferon alpha inducible protein 6)
- IGL (immunoglobulin lambda locus)
- IL1RN (interleukin 1 receptor antagonist)
- INPP4A (inositol polyphosphate-4-phosphatase type I A)
- INPP5B (inositol polyphosphate-5-phosphatase B)
- IQCE (IQ motif containing E)
- KRIT1 (KRIT1 ankyrin repeat containing)
- KRT6A (keratin 6A)
- LUC7L2 (LUC7 like 2, pre-mRNA splicing factor)
- MAFF (MAF bZIP transcription factor F)
- MAST2 (microtubule associated serine/threonine kinase 2)
- MCCC2 (methylcrotonyl-CoA carboxylase subunit 2)
- MFNG (MFNG O-fucosylpeptide 3-beta-N-acetylglucosaminyltransferase)
- MTCL2 (microtubule crosslinking factor 2)
- MUC13 (mucin 13, cell surface associated)
- MUC3B (mucin 3B, cell surface associated)
- NCKIPSD (NCK interacting protein with SH3 domain)
- NF1 (neurofibromin 1)
- NF2 (NF2, moesin-ezrin-radixin like (MERLIN) tumor suppressor)
- PAK2 (p21 (RAC1) activated kinase 2)
- PAK6 (p21 (RAC1) activated kinase 6)
- PARD6A (par-6 family cell polarity regulator alpha)
- PASK (PAS domain containing serine/threonine kinase)
- PEX11A (peroxisomal biogenesis factor 11 alpha)
- PLEKHA1 (pleckstrin homology domain containing A1)
- PLEKHA2 (pleckstrin homology domain containing A2)
- PPIL2 (peptidylprolyl isomerase like 2)
- PRKACA (protein kinase cAMP-activated catalytic subunit alpha)
- PROSER1 (proline and serine rich 1)
- PTPRR (protein tyrosine phosphatase receptor type R)
- RAB33A (RAB33A, member RAS oncogene family)
- RAI2 (retinoic acid induced 2)
- RALBP1 (ralA binding protein 1)
- RBL2 (RB transcriptional corepressor like 2)
- RDH11 (retinol dehydrogenase 11)
- RGS4 (regulator of G protein signaling 4)
- ROBO4 (roundabout guidance receptor 4)
- RPH3AL (rabphilin 3A like (without C2 domains))
- SCAPER (S-phase cyclin A associated protein in the ER)
- SENP6 (SUMO specific peptidase 6)
- SERPINA1 (serpin family A member 1)
- SLC24A1 (solute carrier family 24 member 1)
- SOAT1 (sterol O-acyltransferase 1)
- SOCS6 (suppressor of cytokine signaling 6)
- SURF1 (SURF1 cytochrome c oxidase assembly factor)
- TAF5L (TATA-box binding protein associated factor 5 like)
- TBC1D8B (TBC1 domain family member 8B)
- TBKBP1 (TBK1 binding protein 1)
- TLR2 (toll like receptor 2)
- TM7SF3 (transmembrane 7 superfamily member 3)
- TRAFD1 (TRAF-type zinc finger domain containing 1)
- TRIM29 (tripartite motif containing 29)
- TUBA3C (tubulin alpha 3c)
- UNC119 (unc-119 lipid binding chaperone)
- UST (uronyl 2-sulfotransferase)
- VDAC3 (voltage dependent anion channel 3)
- VPS13D (vacuolar protein sorting 13 homolog D)
- WDR59 (WD repeat domain 59)
- ZBTB43 (zinc finger and BTB domain containing 43)
- ZFP30 (ZFP30 zinc finger protein)
- ZKSCAN5 (zinc finger with KRAB and SCAN domains 5)
- ZMIZ2 (zinc finger MIZ-type containing 2)
- ZNF202 (zinc finger protein 202)
- ZNF37BP (zinc finger protein 37B, pseudogene)
- ZNF609 (zinc finger protein 609)
- ZNF629 (zinc finger protein 629)
- ZNF696 (zinc finger protein 696)

Decreased expression (95):
- STRN (striatin)
- PPP1R3C (protein phosphatase 1 regulatory subunit 3C)
- OSMR (oncostatin M receptor)
- ATP8B1 (ATPase phospholipid transporting 8B1)
- RUSC2 (RUN and SH3 domain containing 2)
- WDR33 (WD repeat domain 33)
- TCN1 (transcobalamin 1)
- SIX1 (SIX homeobox 1)
- FMO4 (flavin containing dimethylaniline monoxygenase 4)
- STAG3L1 (STAG3 cohesin complex component like 1 (pseudogene))
- PLD2 (phospholipase D2)
- RFX7 (regulatory factor X7)
- PAQR6 (progestin and adipoQ receptor family member 6)
- UBQLN4 (ubiquilin 4)
- STK16 (serine/threonine kinase 16)
- SLC46A3 (solute carrier family 46 member 3)
- TKFC (triokinase and FMN cyclase)
- CINP (cyclin dependent kinase 2 interacting protein)
- OLFML2A (olfactomedin like 2A)
- MCTP2 (multiple C2 and transmembrane domain containing 2)
- GNA13 (G protein subunit alpha 13)
- WNT5B (Wnt family member 5B)
- HYAL3 (hyaluronidase 3)
- TNFSF12 (TNF superfamily member 12)
- DNAAF11 (dynein axonemal assembly factor 11)
- TIMM10B (translocase of inner mitochondrial membrane 10B)
- CATSPERZ (catsper channel auxiliary subunit zeta)
- ZNF669 (zinc finger protein 669)
- ISL1 (ISL LIM homeobox 1)
- DNAJC17 (DnaJ heat shock protein family (Hsp40) member C17)
- RAB3A (RAB3A, member RAS oncogene family)
- PLA2G15 (phospholipase A2 group XV)
- SAMD9 (sterile alpha motif domain containing 9)
- SSNA1 (SS nuclear autoantigen 1)
- TPCN1 (two pore segment channel 1)
- ACADSB (acyl-CoA dehydrogenase short/branched chain)
- ZNF84 (zinc finger protein 84)
- TUBG2 (tubulin gamma 2)
- CLP1 (cleavage factor polyribonucleotide kinase subunit 1)
- SLC39A7 (solute carrier family 39 member 7)
- LRRC61 (leucine rich repeat containing 61)
- BCAS3 (BCAS3 microtubule associated cell migration factor)
- RAB4B (RAB4B, member RAS oncogene family)
- CHPF (chondroitin polymerizing factor)
- MAST3 (microtubule associated serine/threonine kinase 3)
- ZNF350 (zinc finger protein 350)
- RABL6 (RAB, member RAS oncogene family like 6)
- ZNF862 (zinc finger protein 862)
- CAPN15 (calpain 15)
- SLC41A3 (solute carrier family 41 member 3)
- SPAG7 (sperm associated antigen 7)
- GAMT (guanidinoacetate N-methyltransferase)
- BAHD1 (bromo adjacent homology domain containing 1)
- PCYT2 (phosphate cytidylyltransferase 2, ethanolamine)
- PILRB (paired immunoglobin like type 2 receptor beta)
- ZNF606 (zinc finger protein 606)
- IL32 (interleukin 32)
- SERPINH1 (serpin family H member 1)
- CYP26B1 (cytochrome P450 family 26 subfamily B member 1)
- P2RY2 (purinergic receptor P2Y2)
- ROBO3 (roundabout guidance receptor 3)
- SLC35C1 (solute carrier family 35 member C1)
- CDK3 (cyclin dependent kinase 3)
- ZNF671 (zinc finger protein 671)
- ACTMAP (actin maturation protease)
- ANKFY1 (ankyrin repeat and FYVE domain containing 1)
- FANCE (FA complementation group E)
- PTCD2 (pentatricopeptide repeat domain 2)
- POLH (DNA polymerase eta)
- ZNF654 (zinc finger protein 654)
- PDGFRL (platelet derived growth factor receptor like)
- TIMM9 (translocase of inner mitochondrial membrane 9)
- CWF19L1 (CWF19 like cell cycle control factor 1)
- TM7SF2 (transmembrane 7 superfamily member 2)
- TAF4B (TATA-box binding protein associated factor 4b)
- METTL25B (methyltransferase like 25B)
- COA7 (cytochrome c oxidase assembly factor 7)
- RHPN1-AS1 (RHPN1 antisense RNA 1)
- MXRA8 (matrix remodeling associated 8)
- PPBP (pro-platelet basic protein)
- TEDC2 (tubulin epsilon and delta complex 2)
- B3GALT4 (beta-1,3-galactosyltransferase 4)
- KLF7 (KLF transcription factor 7)
- MAP3K2 (mitogen-activated protein kinase kinase kinase 2)
- LIN7B (lin-7 cell polarity scaffold B)
- SMPDL3B (sphingomyelin phosphodiesterase acid like 3B)
- POLR1HASP (POLR1H antisense, pseudogene)
- CLDN15 (claudin 15)
- CLIC3 (CLIC family member 3)
- MOCS3 (molybdenum cofactor synthesis 3)
- ASPSCR1 (ASPSCR1 tether for SLC2A4, UBX domain containing)
- NOD1 (nucleotide binding oligomerization domain containing 1)
- FANCC (FA complementation group C)
- ST3GAL5 (ST3 beta-galactoside alpha-2,3-sialyltransferase 5)
- RIGI (RNA sensor RIG-I)
